Experiment: MSGN1 OE MOUSE GSE29848 CREEDSID GENE 1631 DOWN
Species: Mus musculus (genes given as human orthologs)
Database: ChEA3 benchmark signatures
Content: genes that go down after a single transcription factor is knocked out, knocked down or overexpressed (GEO study)

Genes (299):
ABCC4 ACSL4 ADGRL2 AHCY AJUBA AKAP12 ALDH9A1 ANP32B AP1M2 APOE ARID2 ARL4C ARL6IP1 ARMC10 ARPC3 ATF1 ATP5F1A ATP5F1B ATP5MC3 ATP5PF ATP6V0C ATP6V0D1 ATP6V1F BEND3 BEX1
BEX4 BNIP3 BSG BST2 CALM1 CALM2 CBR1 CCT6A CD24 CDCA5 CDCA8 CDH1 CER1 CHCHD10 CKS2 CLDN6 CLDN7 CLTC CNKSR3 COX5A CRIP1 CRIPTO CSTB CSTF2T CTBP2
CTCF CTNNB1 CTSL CTSZ DBF4 DCAF13 DDB1 DDT DDX5 DEGS1 DEK DHX15 DMAC1 DNAJA1 DNMT3B DPY30 DUSP6 ECT2 EIF2S1 EIF3A EIF3G EIF4A1 EIF5 EIF5A ELL2
EMB EMG1 EPCAM ERAS ERH ERO1A ESRP1 EZR FABP3 FAM169A FAT1 FCF1 FEM1B FGF5 FKBP3 FNTA FOXA2 FREM2 FST FUS G3BP2 GAPDH GJA1 GLDC GLO1
GLUD1 GNAI2 GNPDA1 GPX4 GRB7 GRN GSTT2 H2AZ2 HADH HDAC6 HELLS HEXA HEXB HIRIP3 HMGB1 HMGN5 HNRNPA2B1 HNRNPA3 HNRNPF HOOK1 HSD17B11 HSP90AA1 HSP90AB1 HSP90B1 HSPD1
IFI30 IGFBP2 IQGAP1 ISYNA1 ITGA6 ITM2B JARID2 JPT1 JUND KCNK1 KLF9 KPNA2 KRT18 L1TD1 LAMP1 LDHB LEFTY1 LIN28A LPAR4 LRP11 LUC7L3 MALAT1 MAP1LC3B MCL1 MCM2
MCM7 MDH2 MKI67 MKRN1 MREG MRPL23 MRPS34 MSH6 MT1A MT2A MTM1 MYB MYL12B NAE1 NAF1 NANOG NDFIP1 NDUFV2 NHP2 NIPSNAP1 NOP58 NPM1 NUCLEOLIN NUDC NUTF2
OTX2 PABPN1 PAICS PAIP2 PCNA PDCD4 PDK1 PEBP1 PENK PGAM1 PGK1 PHC1 PHF5A PIGQ PIM2 PKM PLCG2 PLS3 PNP POLR2H POU3F1 POU5F1 PPHLN1 PPP1CA PPP2R1A
PRDX1 PROM1 PRPS1 PRXL2A PSENEN PSIP1 PSMA2 PSMA7 PSMB4 PSMB7 PSMD8 PSME1 PSME2 PSME4 PTGES3 PTMA PTPRF QDPR RANBP1 RBBP7 RBPMS2 RIF1 RNF145 RPA1 RPS15A
RPS4XP3 RRS1 RSL1D1 SBK1 SDC4 SELENOP SET SFR1 SINHCAF SKIL SKP1 SLC16A1 SLC25A3 SLC27A2 SLC2A1 SLC2A3 SLC39A8 SLC7A3 SMC4 SMCO4 SNRPB SNRPF SNURF SNX3 SNX5
SOCS2 SOX17 SOX2 SPINT2 SPP1 SPRY2 SRRM2 SRSF1 SRSF2 SRSF5 SRSF6 STX3 STX7 SYCE2 SYCP3 TCF7L1 TCFL5 TDG TDH TEX10 TGIF1 TJP2 TOMM20 TOMM6 TOX3
TPD52 TPI1 TRH TRIM28 TUBA1A TUBA4A TUBB2B U2AF1 UBALD2 UBE2C UBE2T UPP1 USP28 VAPA VBP1 VDAC2 VPS29 YTHDF1 YWHAE ZFP36L2 ZFP42 ZIC2 ZIC5 ZMYND8
